CPC018 A375 6H-pifithrin- ?-10.0
Homo sapiens, Enrichr library LINCS L1000 Chem Pert

Set type: genes differentially expressed after treatment with a drug or compound
Resource: https://clue.io/

Up-regulated or higher (62):
CHRNA5 CD81 UBQLN2 ALDH1A3 SMC1A C5 PTK2B CNOT8 AURKB HSP90B1 DTL CCND1 INHBE ITGA2B FN1 CLN3 NREP RNF34 PPAN IFI44L CCDC91 CA12 AMT BSPRY KIDINS220
ALDOB INVS AMZ2 ERGIC3 MNAT1 CDHR1 SYNGR3 RITA1 HAX1 POLD4 ABCA1 CLDN7 ADSS2 DICER1 HSPH1 DMAC2L BTNL2 ARID5B MELK HBB C1orf54 PMM2 KATNB1 EP300 PHGDH
IGHM ERLIN1 CLCC1 CTF1 APOE ZNF586 CNOT3 EXO5 LILRB3 ANKRD12 FOXC2 ASRGL1

Down-regulated or lower (36):
- TDRD3 (tudor domain containing 3)
- CD33 (CD33 molecule)
- ANGEL2 (angel homolog 2)
- MRPL19 (mitochondrial ribosomal protein L19)
- AKT1 (AKT serine/threonine kinase 1)
- FERMT2 (FERM domain containing kindlin 2)
- CDKN2D (cyclin dependent kinase inhibitor 2D)
- AMDHD2 (amidohydrolase domain containing 2)
- B4GALT7 (beta-1,4-galactosyltransferase 7)
- PBX1 (PBX homeobox 1)
- CCZ1 (CCZ1 vacuolar protein trafficking and biogenesis associated)
- ADH5 (alcohol dehydrogenase 5 (class III), chi polypeptide)
- DNAH3 (dynein axonemal heavy chain 3)
- HLA-DMA (major histocompatibility complex, class II, DM alpha)
- TLE6 (TLE family member 6, subcortical maternal complex member)
- APIP (APAF1 interacting protein)
- FOXG1 (forkhead box G1)
- ASPH (aspartate beta-hydroxylase)
- CANX (calnexin)
- EFCAB11 (EF-hand calcium binding domain 11)
- CDC14B (cell division cycle 14B)
- PPIL2 (peptidylprolyl isomerase like 2)
- FFAR2 (free fatty acid receptor 2)
- CHMP3 (charged multivesicular body protein 3)
- BCLAF1 (BCL2 associated transcription factor 1)
- CD3E (CD3 epsilon subunit of T-cell receptor complex)
- ANKRD26 (ankyrin repeat domain 26)
- FBXO21 (F-box protein 21)
- DSC3 (desmocollin 3)
- H2BC8 (H2B clustered histone 8)
- CARMIL1 (capping protein regulator and myosin 1 linker 1)
- KIAA0509
- NPRL2 (NPR2 like, GATOR1 complex subunit)
- PMEPA1 (prostate transmembrane protein, androgen induced 1)
- BAIAP3 (BAI1 associated protein 3)
- NPAS2 (neuronal PAS domain protein 2)
